# PBK knockdown 96h MCF7

Organism: Homo sapiens
Source: Enrichr library L1000 Kinase and GPCR Perturbations
Set type: genes differentially expressed after knockdown, knockout, mutation or overexpression of the named gene
Resource: https://clue.io/

Up-regulated or higher (300):
ACAP1, ADAMTS7, ADAMTS8, ADPRH, AGAP2, AKT1, ALPG, ALS2CL, ANP32CP, ARHGAP28, ARHGAP33, ARHGAP35, ARHGEF16, ARMC6, ARPIN, ARSD, ASIC3, ATP5F1B, ATPAF2, ATXN2L, AVPR1A, AVPR2, B3GALT1, BBS9, BCO1,
BLTP1, BOK, C1orf159, C2orf72, C6orf120, CAB39L, CACNA1E, CACNA1F, CADM3, CAPN11, CASP10, CBL, CC2D1A, CCDC9, CD160, CD22, CD300C, CDS1, CFAP410, CHIA, CLIC4, CLSTN3, CNR1, CNTN2, COL19A1,
COPS7B, CPNE7, CRACDL, CRTC1, CRYBA1, CSH1, CSHL1, CTIF, CYP11B2, CYRIB, DAB1, DCAF4, DGCR11, DLG4, DMPK, DMWD, DNAJC28, DNASE2B, DPF1, DRD3, EFNA2, EHMT1, EIF1B, ELAVL3, ELL,
ENTREP2, EPHA1, EPM2A, EPN3, ERC2-IT1, EVX1, FBXW10B, FER1L4, FGF18, FGF6, FLJ21369, FLOT2, FOXD3, FOXP3, FSCN2, GABRQ, GABRR2, GAS8-AS1, GDF11, GFRA3, GH1, GH2, GLUD2, GLYR1, GOLGA6A,
GOLGA8G, GPC1, GPR12, GPR132, GPR162, GPRIN2, GPX5, GRID2, GRIP1, GRSF1, GTPBP1, GUCA2B, GUCY2D, H2AC15, H2BC15, HBB, HCFC1, HCRTR1, HERC3, HMX1, HNRNPL, HOXA6, HOXB8, HR44, HRH2,
HTR5A, HTR6, IDH1, IGFALS, IL12RB1, INF2, INPP4A, IVD, JHY, KANK3, KCNC2, KCNJ5, KDM4A, KIR3DS1, KLHL35, KRT3, L3MBTL1, LARGE1, LBX1, LILRA1, LIMD1, LIMS3, LINC00652, LPAL2, LRRC1,
LY6G6E, MAP2K7, MAPK11, MAPK8IP2, MAPK8IP3, MAPK9, MARK2, MARK4, MAST1, MAU2, MEAK7, MEF2D, MFAP3L, MIP, MMRN2, MOCS1, MPZL1, MSI1, MTSS2, MVB12B, MYL10, NACA, NCR1, NDOR1, NOS3,
NOVA2, NPC1L1, NPDC1, NR2F6, NR5A1, NR6A1, ODAD2, OGFR, OPRK1, OR2H2, OR2J2, OTUD4, P2RY4, PARVB, PCDHA6, PCDHGC3, PCYT1B, PDE6G, PDPK1, PDZD7, PEX5, PHF20, PIWIL2, PLA2G2F, PLEKHH3,
PLPPR2, PLPPR3, PMFBP1, PMS2P4, POLR2A, POMC, POU2F2, PPIA, PPIL6, PPP2R2B, PPP4R2, PRKG1, PRX, PSG11, PSKH1, PURG, QKI, RAB3D, RAPGEF1, RASGRP2, RBM12B-AS1, RBMXL2, RCVRN, RGS14, RHBDF1,
RNF122, RNF8, RNPEPL1, RPS16, RPS6KA6, RRN3P1, RUNX2, SARDH, SCN2B, SCNN1D, SCUBE3, SF1, SH3BP2, SIGLEC8, SIX5, SIX6, SLC1A6, SLC9A5, SMAD6, SNX3, SOS2, SP3P, SPR, SREBF2, SSBP3,
ST8SIA2, STX7, SULT1A2, SYNGR1, TAB1, TACR1, TARDBP, TBC1D1, TBC1D29P, TBKBP1, TBX1, TEAD3, TEF, TET3, TEX13A, TM9SF3, TMEM127, TNKS, TRAV8-3, TRIM46, TRIM62, TRPC2, TRPV5, TSPAN32, TTC38,
TXNRD3, UBE2D4, USP29, USP53, VAC14, VDAC1, WAS, WIZ, WNT1, WNT6, XCR1, ZBTB22, ZBTB7A, ZFTRAF1, ZFYVE9, ZHX3, ZNF132, ZNF154, ZNF254, ZNF276, ZNF460, ZNF467, ZNF549, ZNF749, ZZEF1

Down-regulated or lower (300):
ABI2, ACOXL, ADAM12, ADAMTS6, ADGRG3, ADH7, AGBL3, AKIRIN2-AS1, AMELX, AMELY, AP2M1, AP4M1, ARMCX4, ARR3, ASB4, ASTE1, ATP1B4, AZGP1P1, BAIAP2L2, BFSP2, BLZF1, BPESC1, BPNT1, BTC, BUD31,
C22orf31, CACNA1S, CBX8, CCDC144A, CCDC57, CDH9, CDK5RAP2, CEACAM3, CEP295, CEP41, CEP97, CFAP46, CFAP68, CFAP70, CHD5, CHRNB2, CIDEA, CLCA3P, CLDN14, CMKLR1, CMKLR2, CNKSR2, CNTNAP3B, COL4A3, COLQ,
COQ9, COX5B, COX6B1, CRHR2, CSNK1G1, CXCR1, CYP20A1, CYSLTR1, DBR1, DCAF17, DDR1-DT, DDX31, DGCR5, DHX8, DNM1, DTNB, DUS4L, EIF2B5, EIF5A2, EMC3, ERP29, ESS2, EXOSC1, F2RL3, FAM13C,
FAM204A, FAM224A, FAM66D, FBXO21, FBXO4, FCF1, FRAS1, FRMPD4, GALK2, GDAP2, GIN1, GK, GK3, GPLD1, GPR37L1, GPR68, GPR75, GPR85, GSTCD, GTF2H1, GTF3C3, H2BC17, H3-4, HCN4, HECW1,
HEXA-AS1, HOXD9, HPCAL4, HPSE2, HRC, HRH4, HS3ST3B1, HSPBP1, ICE2, IDI2-AS1, IFNA16, IFNW1, IL17A, IL2, IL21, INVS, ITGB1, ITGB1BP2, JMJD6, KCNAB3, KCNB2, KCNH6, KCNK7, KDM4B, KIAA0408,
KIFBP, KLF8, KNL1, KRT35, KRTAP4-7, LCMT2, LINC00837, LINC01711, LMAN1L, LOC100093698, LOC100287483, LOC100505960, LOC1720, LOC400084, MCF2, MGC13053, MIF, MIS12, MKRN2, MPI, MRE11, MTERF1, MTNR1A, MYCNOS, NAT9,
NBAS, NEURL1, NEUROD4, NFRKB, NOL10, NOX3, NPY2R, NR2E3, NSUN3, NTF3, OCRL, ONECUT1, OPRM1, OR1E1, OR2B6, OR3A1, OR7E24, OR7E87P, OSGEPL1, PAFAH2, PCDHB17P, PCDHB8, PCNX1, PDCD11, PDE12,
PDE6H, PEX12, PEX16, PIN4, PKD2L1, PLA2G2E, PLA2G3, PLD1, PMCHL1, POLL, POLR3D, POU6F1, PPEF2, PPP1R3A, PRDM5, PRKAA2, PRKAG1, PRY, PTH, PTTG2, QTGAL, RAB9BP1, RAD21L1, RAD51B, RAN,
RAPSN, RARS2, RASAL2, RASSF9, RBM34, RBM48, RBP3, RFPL1S, RFX3, RGSL1, RIC8B, RIMS2, RINT1, RIPPLY3, RPL10, RPL11, RPL13A, RPL24, RPL3, RPL35, RPL7, RPS26, RPS3A, RPS6, RRP1B,
RRP8, RSRC2, RTEL1, S100A5, SAP30BP, SBNO1, SCAND2P, SEC22A, SEMA4F, SERPINB13, SH3PXD2A, SHQ1, SKIL, SLC22A6, SLC25A5, SLC35H1, SLC4A10, SLC5A12, SLC5A4, SLC6A6, SMIM2, SNX29, SOCS6, SOX1, SOX30,
SPIN2A, ST8SIA3, STAM2, STAMBPL1, STRN, TAF7L, TBCCD1, TCF12, TCP10L, TEDAR, TFIP11, THOC5, TOP3B, TRADD, TRMT44, TRPC5, TTC1, TTC22, TTC4, TUBA1B, TUSC2, TYW1, UBA52, UGP2, USH2A,
USP49, UTP25, VCPIP1, WAPL, WDCP, WDR4, YOD1, ZBTB25, ZC2HC1C, ZCCHC4, ZIC4, ZKSCAN5, ZNF146, ZNF157, ZNF197, ZNF224, ZNF225, ZNF235, ZNF343, ZNF355P, ZNF407, ZNF45, ZNF613, ZNF80, ZSCAN26
